Organism: Homo sapiens
Source: Enrichr library RNAseq Automatic GEO Signatures Human
Set type: genes differentially expressed between conditions of a GEO RNA-seq study

Up-regulated or higher (250):
ABCD3, ACAA2, ACADSB, ADGRG2, ADGRL1, AK3, AKAP12, AKR1D1, ALB, ALDH6A1, ALOX15B, ALPK2, ANK1, ANKRD1, ANXA8, APLP2, ARHGAP24, ARL15, ART5, ATP11B, BCAT1, BCAT2, BEX3, C2orf72, CAPN6,
CCKBR, CCND2, CD55, CDH3, CDK14, CDK6, CEBPA, CHI3L1, CHST3, CITED2, CKB, CLIP1, CNTN4, COBLL1, COL12A1, COL2A1, COL3A1, CPA2, CPE, CPS1, CPT1A, CREB3L3, CSRP2, CST1, CTPS1,
CTSH, CYB5A, CYP3A5, DAB1, DIPK2A, DOCK4, DPP7, DUSP9, ECH1, EDNRB, EIF2AK3, ELF2, EMP2, EZR, F3, FBN1, FBN2, FBP1, FGFR2, FILIP1L, FOXN3, FOXO4, FRAT1, FRAT2, FSTL1,
GABRA2, GALT, GAS7, GATA3, GC, GGA2, GLDC, GNB4, GNPDA1, GPC6, GPR157, GPRC5A, GPT2, GREB1L, GSTA1, HCFC1R1, HEG1, HIF3A, HLA-B, HMGCS2, HPGD, HSD3B1, HSDL2, ID4, IFRD1,
IGFBP3, IGFBP7, IQSEC1, KAT14, KCNJ8, KCTD12, KLB, KLF8, KLF9, KLHL24, KNG1, KRT6A, LAMA1, LAMB2, LCP1, LDHB, LGI4, LIN7A, LRRK1, MAPK4, MAZ, MBNL3, MERTK, MGAT5, MLEC,
MOSPD1, MRPS6, MYRF, NDRG1, NEDD4L, NEFM, NR2F2, NR3C2, NUPR1, OLFML3, OLR1, OTUD1, P3H2, PAH, PALM2AKAP2, PALMD, PARD3B, PARM1, PCYT1B, PDE4DIP, PDZK1, PEA15, PEBP1, PEG10, PHTF2,
PKDCC, PLAAT3, PLCXD1, PLEKHA7, PLEKHB1, PLIN2, PLXNA4, PLXNC1, PORCN, POSTN, PPARA, PPARGC1A, PPP1R14A, PSD3, PSTPIP2, PTGS2, PTPRM, PWWP3B, QKI, RAB17, RASD1, RASSF4, RENBP, RESF1, RGS5,
RHOBTB3, RHOU, RND2, RND3, RORA, RRAGC, S100A13, S100A14, S100A4, SAT1, SAT2, SATB1, SCAI, SCNN1A, SCRN1, SEC24A, SELENOP, SEMA6A, SERPINA5, SFRP1, SKP2, SLC10A1, SLC15A2, SLC17A5, SLC19A3,
SLC1A1, SLC1A3, SLC23A2, SLC25A20, SLC25A30, SLC25A42, SLC40A1, SLC7A6, SLC7A7, SMC3, SNAI2, SNHG32, SNTB1, SNX2, SNX8, SOX6, SPOCK3, SPTLC3, SQSTM1, STC1, STK17B, STK26, STX3, SYNPO, TBC1D2,
TCEAL3, TCEAL4, TEAD1, TFRC, TM4SF4, TMEM106C, TMEM185A, TMEM88, TMPRSS2, TMSB4X, TOR1AIP2, TRPV6, TSC22D3, TSKU, TSPAN18, TUBB4A, UAP1L1, UBL3, UGT2A3, UGT2B15, VCAM1, WWTR1, ZG16, ZNF292, ZNF385A

Down-regulated or lower (250):
ACE2, ACLY, ADAMTS1, ADAMTS9, ADCY4, AGT, AHSG, AKR1B10, AMBP, ANK3, AOX1, APOA1, APOA2, APOA4, APOB, APOC1, APOC3, APOC4-APOC2, APOM, ARRDC4, ASGR2, BNIP5, C3, C6, C8B,
CD44, CD68, CDH11, CDH6, CEACAM1, CEACAM20, CEACAM6, CEMIP2, CFB, CFH, CFI, CKAP4, CLDN2, CLDN4, CLU, CNTNAP2, COL1A1, COL1A2, COL21A1, COL4A1, COL5A1, COLGALT1, CRYAB, CST3, CTSE,
CXCL17, CYP51A1, DHCR7, DLK1, DNAJC22, DPP4, DSE, DUSP4, EGR1, ELF3, ELOVL2, ERG28, ETS2, FABP1, FABP5, FABP5P7, FADS1, FADS2, FAM135A, FASN, FBLN1, FDFT1, FDPS, FGA, FGB,
FGG, FGL1, FLT1, FN1, FNDC4, FOS, FRK, FRMD4B, FURIN, GALNT2, GCNT1, GCNT3, GGT1, GLA, GLI3, GNAI1, GOLM1, GPC3, HABP2, HEPH, HIGD1A, HK2, HMGCR, HP, HPD,
HSD17B11, HSD17B12, HSD17B2, HSP90B1, HSPA12A, HSPB1, HYAL1, ID1, IDI1, IFITM3, IFNGR1, IGF1, IGF2, IGSF1, IGSF9, IL2RG, IL4R, IRS1, ITGA3, ITGA6, ITIH2, ITIH4, JUNB, KLHL41, KRT16P3,
KRT18, KRT19, KRT8, LAMB3, LAMC2, LBP, LDHA, LGR4, LOXL4, LRG1, LRP10, LSR, LYZ, MAN1A1, MAP1B, MAPRE2, MATN3, MET, MMP2, MORC4, MST1, MT1G, MTTP, MUC13, MUC3A,
MVD, MXRA8, MYO1E, NID1, NNMT, NPC1L1, NQO1, NTS, ODC1, ORM1, ORM2, P4HB, PAG1, PAPSS2, PCDH1, PCSK9, PDIA4, PDIA5, PLA2G2A, PLEKHA6, PLG, PLOD2, PPIB, PRAP1, PROS1,
PROX1, PRSS23, QSOX1, RAB3B, RBP4, RCN1, RND1, ROBO1, RRBP1, SCD, SCN3A, SDR16C5, SERPINA1, SERPINA10, SERPINA11, SERPINA3, SERPINA6, SERPINC1, SERPINE2, SERPING1, SERPINH1, SHC1, SLC15A1, SLC2A3, SLC3A1,
SLC43A2, SMTN, SOCS3, SORBS1, SPINK1, SPON2, SPP1, SPRY4, SQLE, SQOR, SUCO, TACC1, TF, TFF1, TFPI, TGM2, TM4SF1, TM4SF18, TMC5, TMC7, TMEM123, TMEM176A, TMEM176B, TMPRSS6, TMSB10,
TNFAIP8, TRIB1, TRIM9, TRIO, TRNP1, TSPAN1, TTR, TUBA1A, TUBA1B, TUBB2A, TUBB2B, TUBB3, TXNIP, UACA, UBASH3B, UGT2B11, UGT2B4, UPK1B, VCAN, VTN, WARS1, WNT4, XBP1, XPNPEP2, XPR1

Gene list: Transcriptional Cell-Derived Polarized Hepatocytes GSE123462 1
Study: GSE123462
